# BRD-K53757555

Organism: Homo sapiens
Source: Harmonizome dataset LINCS L1000 CMAP Chemical Perturbation Consensus Signatures
Set type: small molecule perturbation
Association: gene-small molecule associations by differential expression of gene following small molecule perturbation
Measurement: gene expression by L1000 assay

Increased expression (196):
AGPAT3, PMS2P3, MST1R, IRS2, PARP16, H1-0, MYO5C, CTPS2, PRELP, INSL4, PMS2P5, SLC19A1, FOXC1, PIGB, ZNF37BP, COCH, SLC25A37, PPCDC, INTS14, ZFX, AVPI1, C2orf72, SLC25A6, CNTLN, CPVL,
PIGP, CSGALNACT1, MRPS11, CROT, PGM5, P2RX2, IRF5, SPAG4, SMG7, ACP6, KLHL9, ZBED1, TESC, MTHFS, ADCY6, KHNYN, WDR73, TBL1X, H2AJ, SYTL2, COX5A, RAB30, PILRA, STK24, DIO2,
COQ2, CEBPD, MST1, BMP8A, DZANK1, ACVR2B, NEIL1, UGGT2, ZNF177, RXRA, HOXA11, MSMB, ELP5, TTC12, SCAND2P, MCAT, RAD52, KRI1, TMEM45A, ALOX15B, KYNU, PDE8B, MARF1, FGFR3, POLR2J2,
PLA2G6, MRPL46, CATSPERB, STIMATE, MPHOSPH8, GNE, FA2H, DNAJB12, CYP24A1, USP3, PCNT, HTR4, RIBC2, IFIT2, CHAF1B, BRCA1, ZNF117, KCNJ8, CC2D2B, GAB1, POLDIP2, EPM2A, NDC1, TTLL3, PDE4B,
OAS1, TREM1, TESK2, UBAP2, ZBTB25, LINC01260, H2AC25, SLC7A7, DZIP1, CENPM, DET1, PAWR, NCF2, BMAL2, ACOT9, CLMN, AKAP3, SLC35E3, SIRPB1, ABCB7, RWDD2B, NEIL3, ADI1, EXOSC8, RFC3,
MRPL57, DYRK4, PARP6, CWH43, LONRF3, EIF2S3, TRIM66, ERGIC3, VAPB, RPS27A, FOXE3, ZNF33B, MCM7, ZC3H4, HTR2B, ADPRM, PILRB, PDXK, ABCC9, MLH3, FBXL8, REL, ITGB1BP1, PSMA4, RPS4X,
CYB561D2, RABL6, SKI, FOXG1, HTR1D, CEP290, LARGE1, MAK, SH3GLB2, PRKG2, MCM9, BBIP1, HEXA, COMMD4, TFDP1, MYD88, AP3S2, TSGA10, VILL, NUDT11, SWAP70, ETNK1, ITPKA, AP5S1, POLR2J,
GTF3A, TMED3, DMD, TUBGCP5, TSPAN1, MIA, CAB39L, MUC4, RPS29, RNF115, ZC2HC1C, ASB7, POP7, PDK4, NDUFAF3, KPNA5, CD80, C11orf71, CD177, OR7C2, SEMA3F

Decreased expression (210):
AVL9 TBCB PARL PAK2 ZFP36 LIMA1 OLFML3 DUSP6 FAM131A IGF2R IGF2BP2 DDR2 SEM1 SYT13 ALAS1 RND3 COL6A1 SOX17 APPBP2 ANKS1A STX18 HADHB SCGB2A1 PPFIA1 SPAG7
FGF9 HSP90AB1 CD248 HLTF DDAH2 CCL21 DIAPH1 SMPD1 MAPK9 JUN RAB7A RAB1B NES GNL2 CCND3 RCAN2 PRKCI KCTD12 PDS5A STAT6 PCDH17 EIF4A2 STK17A ASCC3 CCNA1
FAM107A SCGB2A2 SLC2A6 MMP10 LASP1 TMEM120B EIF2B5 SERPING1 ATP13A3 MMP3 OPN1SW FOSB SOCS3 SENP5 HGF TCEA2 PAFAH1B1 ESYT1 CCDC68 OGDHL MEST NCALD RGS3 KLC1 CHERP
PSMD2 ABLIM3 SCGB1D2 NISCH PCDH12 FGF18 GBF1 RAP1GAP KCNH6 MPZL1 TFPI KISS1 OPA1 UBAP2L MCM2 ADAMTS1 ITGAV PCOLCE PIK3R4 SLC25A24 HNRNPA3 GDI1 SPARCL1 STX6 SFSWAP
PTH2R SAFB KDR CRABP2 SELL SERPIND1 VPS8 CLIP3 CD226 NTRK1 LSG1 NDUFA10 GPR63 OLFML1 SOCS1 GMEB2 COX7A1 GALNT10 TEC ELMO2 BMS1 ACO2 IL24 POU5F1B ADGRA2
PPA1 MLEC FGF14 GTF2E2 GOLIM4 BBS9 GMPS ITGB7 MCAM POU5F1P3 HTATSF1 PFN1 CD3D NOL10 BHMT2 RAD21L1 IST1 MIER2 NEUROD1 CLEC3B AAMDC ELAC2 DDX25 MFAP4 PCDHA2
HSPB8 LCOR BCKDHA MBTPS1 PPP6R3 CADM3 CRABP1 DEFB1 MED1 MYBPC2 KCTD2 WWC3 TRO SPTAN1 STAB1 ACAP2 DNASE1L3 S100A6 ETV1 LIMS3 OGFOD1 BEND5 NABP1 EIF4G1 KRT75
ST3GAL1 ITGAL TNC EDC4 TUBA4A ADCYAP1 RAP1A CACNG5 PLA2G4C UBE2L6 PTGFR CXCL14 CFDP1 POLR2H ANKRD55 KLK7 TNIP2 CDR2L TNFRSF1B SCNN1A SPRY1 PRG4 ACTA1 MYF5 RNF4
AGT SMPDL3B GOLGA3 ECI2 NPVF MAGEL2 SCPEP1 ZNF24 MAP4K1 TPST1
